Organism: Mus musculus
Source: Enrichr library Gene Perturbations from GEO
Set type: genes differentially expressed after knockdown, knockout, mutation or overexpression of the named gene
Resource: http://www.ncbi.nlm.nih.gov/geo/

Up-regulated or higher (467):
Ctsc, Sparc, Ppp2r2c, F3, Rbm44, Inhba, Il1r1, B2m, Gca, Smc1b, Pygl, Tnfrsf23, Gm10351, Usp17lb, Ppbp, Dkkl1, Efhc1, Hmgn3, Tex19.1, Hmga2, Satb2, Tex16, Cd34, Hoxd13, Klk1b22,
Txnip, Anxa1, Hebp1, Fermt1, Sgce, Cbln1, Xlr3b, Myl7, Xaf1, Zfp677, Aspn, D830030K20Rik, Hoxd11, Fndc3c1, Slc1a1, Mep1b, Moxd1, Cep15, Dppa5a, Irgm1, Phlda1, Cd55, St8sia1, Gm3002, Tax1bp3,
Tagln, App, Cxcl14, Rbp4, H19, Tfec, Snai2, Gstm5, Gpr50, Lpar1, Pwwp3b, Zfp800, Gm2897, Arg2, Cnksr2, Rnf213, Hormad2, Grem1, Hoxc12, Plagl1, Nr2f2, Cubn, Fmr1nb, Gm5796, Gprc5a,
Fbln2, Igf2, Dazl, Gm3020, Trim12c, M1ap, Pramel1, Atxn1, Osr2, Gm3373, Khdc3, Usp17lc, Anxa2, Zdhhc9, Commd3, Lum, Gstk1, Inpp5d, Brdt, Abcb1a, Greb1l, Smpdl3a, Tmem92, Spata22, B3galnt1,
Ca8, Abca1, Crygd, Fgf7, Fbxo36, Tanc2, Bche, Pramel13, Serpine1, Igfbp7, Wnk3, Tprkb, Postn, Anxa5, Ccdc122, Klhl13, Cdkn2a, Vgll3, Tnik, Pfn4, Thy1, Tcp11x2, Lpl, Dio3, Lmo7,
Gm3739, Scml2, Ctsh, Gm3558, Golim4, Kit, Rnf103, Trpa1, A2m, Snx7, Rassf4, Efemp1, Mfap5, Steap3, Zscan4b, Gm3500, Ptgs2, Spmip4, Crym, Dmrtc1c2, Bbx, C1s1, Sohlh2, Papss2, Igsf21,
Pde2a, Prdm14, Cdh11, Etfrf1, Abcg2, Slc13a5, Hoxc13, Pla2g4a, Dusp9, Ly96, Crabp2, Zcwpw1, Gm3173, Rnf128, Tex13b, Mgat4c, Abca5, Egr2, Kitl, Amot, Epha4, Rbbp6, Tdpoz3, Thbs2, Edn1,
Myl9, Id3, Nup62cl, Sh3kbp1, Slc36a4, Gm10409, Slc25a24, Exoc6b, Anxa3, 2610042L04Rik, Zc3hav1, Micu2, Foxd1, Anxa4, Pmp22, B3gnt5, Parp8, Ankrd1, Fos, Nlrp4c, Jam2, Skida1, Syce1, Cenpm, Kcnip3,
Glrb, Bmi1, Taf9b, Ddx3y, Calb1, Il1rap, Rel, Gm2237, Calcoco2, Tex11, Paip2b, Arhgdib, Six1, Vcam1, Gatm, Aspa, Cfap144, Gm13043, Rgs2, Tec, Mael, Cfap47, Cav1, Glrx, Hsd3b6,
Slc40a1, Kdr, Prxl2a, Parp12, Hbegf, Fxyd5, Serpinb5, AU015836, Tbx15, Dsc2, Pfkfb2, Aga, Crabp1, Tspan6, Frk, Mymx, Hspa4l, Meis2, Tmem64, Serpinb1a, Ccnd2, Ccl2, Tbx20, Eif1ad7, Jak2,
Dgkk, Usp17ld, Pon3, Mob1a, Tcaf2, Tbx3, Gm5458, Parm1, Zbtb10, Zhx1, Flrt2, Gm8159, Lipa, Alg14, Gm10406, Slc25a31, Tdrkh, Cd44, Bcl2l14, Smad7, Tnc, Abcb1b, Snca, Morc4, Klk1,
Rpl10l, Morc1, Tac1, Rhox9, Zfp229, Ptgs1, Dab2, Slc15a1, Gm10413, Trav19, Plk3, Krt18, Pde8a, Adgre5, Dgat2, Usp17la, Met, Serpinb9b, Tgoln2, Hectd2, Taf7l, Caps2, Fam81a, Shtn1, Txnrd3,
Slco4c1, Prmt8, Boll, Pik3r1, Atp2b4, Tacstd2, Nxt2, Prkar2b, Col12a1, Ccl7, Cald1, Ctsk, Rhox10, Ldaf1, Gm8050, Arfgef1, Ldoc1, C330024D21Rik, Cpm, Acta2, Tc2n, Magohb, Itgb3, Ccdc73, Lyn,
Xlr, Nxf3, Gm5797, S100a6, Calhm5, Syndig1, Ct55, Ptges, Pramel3a, Slc16a14, Tmem108, Nrk, Alyreffm9, Il13ra1, Pnma5, H2bc1, AI593442, Radx, Wls, Gabra4, 1700018B24Rik, Thbs1, Myof, Ccdc3, Htra1,
Ghr, Abcd1, Gpcpd1, Hoxd10, Spata6, Rnf17, Gnal, Kat6b, Timp3, 8030474K03Rik, Mlf1, Zbbx, Npy, Gm3696, Meioc, Cyct, Gm3667, Dpt, Gm15085, Eif2s3y, Gask1b, Slc43a3, Igf1, Xlr5a, Flnc,
Lox, Ceacam1, Slc19a3, Rhox5, Wdr45, Rec114, Arl14epl, Sycp1, Eif4a3l1, Nckap1l, Snord116, Ucma, Copz2, Rimklb, Tax1bp1, Stk31, Slc6a8, Rhox13, Mbnl3, Lrrc15, Mov10l1, Oas1a, Fgf10, Bgn, Pramel19,
Antxr2, Mgp, Malat1, Xlr4c, Nox4, Fam135a, Ddr2, Gm3636, Usp26, Hoxa1, Prex2, Efhc2, Zfp185, Gria3, Ifi211, Peg10, Necab1, Rab3b, Serinc5, Cyp2j6, Ccn1, En2, Hoxa13, Slc26a2, AW551984,
Nxf7, Ly6a, Slc25a20, Mme, Gabarapl1, Dcn, Gm9, Aqp3, Tspan8, Zfp42, Ndn, Cdkn1a, Rab11fip5, Snord115, Ccdc80, Stag3, Gata6, Cpeb2, Slc30a2, Prkcg, Srgn, Trap1a, Prrx1, Sack1b, Eif1ad6,
Sycp2, Galnt12, Gm10340, Zfp951, Herc3, Pla2g1b, Nrp1, Gpx8, Atp1b2, Got1l1, Stard8, Tcaf1, Sp110, Xist, Lipo1, Mllt3, Emp1

Down-regulated or lower (133):
5730507C01Rik, Aars1, Adap1, AF357355, Aldh18a1, Ankrd10, Ap1m2, Apoa2, Armcx1, B930036N10Rik, Bcat2, Bdh2, Casp3, Cdk6, Chac1, Cpt1b, Crebzf, Crisp1, Cryzl1, Dapp1, Dcaf4, Ddit4, Ddx28, Dhodh, Dhps,
Dtx3, Ecsit, Eed, Elmo1, Erdr1x, Fgf17, Foxp1, Fv1, Fzd7, G530011O06Rik, Gas5, Get3, Glod5, Gna14, Gpt2, Grtp1, Gsr, H2bc8, Herpud1, Hgsnat, Insyn2b, Kctd3, Klhdc4, Krt17, Lpar4,
Meg3, Mid1, Miip, Mir15a, Mir15b, Mir17, Mir18, Mir19a, Mir19b-1, Mir20a, Mir300, Mir377, Mir380, Mir382, Mir410, Mir485, Mir668, Mir92-1, Mirlet7f-1, Myb, Mycn, Nedd4, Nod1, Nsl1, Ntn1,
Olig1, Olig2, Pdgfc, Pdzd4, Pim2, Plac8, Platr8, Plce1, Pnldc1, Prmt7, Prss8, Psph, Ptch1, Rab25, Rcbtb2, Renbp, Rian, Rln3, Rnu1b6, Rps23rg1, Rragb, Rxrg, Scn3a, Sema6a, Sesn2,
Shkbp1, Slc1a5, Slc20a2, Slc27a2, Slc5a11, Slc6a14, Slc6a9, Snora16a, Snora24, Snora26, Snora2b, Snora34, Snord15a, Snord34, Snord61, Snord68, Sox11, Spg11, Spta1, Stc2, Tagap1, Tarbp1, Trappc5, Trh, Trib3,
Trip6, Trmt1, Txnl4b, Vrtn, Xkr5, Zfp866, Zfp869, Zfp882

Gene list: Eed KO mouse GSE49305 sample 1480
Study: GSE49305
